CPC013 ASC 24H-BRD-K37340241-10.0
Homo sapiens, Enrichr library LINCS L1000 Chem Pert

Set type: genes differentially expressed after treatment with a drug or compound
Resource: https://clue.io/

Up-regulated or higher (36):
- CUL9 (cullin 9)
- GAPDH (glyceraldehyde-3-phosphate dehydrogenase)
- NCR3 (natural cytotoxicity triggering receptor 3)
- ATG3 (autophagy related 3)
- WSB1 (WD repeat and SOCS box containing 1)
- SRCAP (Snf2 related CREBBP activator protein)
- WSB2 (WD repeat and SOCS box containing 2)
- ADCY9 (adenylate cyclase 9)
- WNT7A (Wnt family member 7A)
- PRPSAP2 (phosphoribosyl pyrophosphate synthetase associated protein 2)
- NRG1 (neuregulin 1)
- SLC25A13 (solute carrier family 25 member 13)
- HERPUD1 (homocysteine inducible ER protein with ubiquitin like domain 1)
- ATP8B2 (ATPase phospholipid transporting 8B2)
- MAP2K2 (mitogen-activated protein kinase kinase 2)
- PMEPA1 (prostate transmembrane protein, androgen induced 1)
- PSEN2 (presenilin 2)
- TOX4 (TOX high mobility group box family member 4)
- ITIH4 (inter-alpha-trypsin inhibitor heavy chain 4)
- BLVRB (biliverdin reductase B)
- IGF1R (insulin like growth factor 1 receptor)
- HTR5A (5-hydroxytryptamine receptor 5A)
- ARID3B (AT-rich interaction domain 3B)
- PHKA1 (phosphorylase kinase regulatory subunit alpha 1)
- APOA1 (apolipoprotein A1)
- MSX1 (msh homeobox 1)
- CLINT1 (clathrin interactor 1)
- NBR1 (NBR1 autophagy cargo receptor)
- MT1G (metallothionein 1G)
- MEIS3P1 (Meis homeobox 3 pseudogene 1)
- KCNA3 (potassium voltage-gated channel subfamily A member 3)
- MTMR7 (myotubularin related protein 7)
- KAT8 (lysine acetyltransferase 8)
- ANGPT2 (angiopoietin 2)
- ADAP1 (ArfGAP with dual PH domains 1)
- AP1S1 (adaptor related protein complex 1 subunit sigma 1)

Down-regulated or lower (26):
- CPNE6 (copine 6)
- KDSR (3-ketodihydrosphingosine reductase)
- MAGOHB (mago homolog B, exon junction complex subunit)
- INVS (inversin)
- BRD4 (bromodomain containing 4)
- ASS1 (argininosuccinate synthase 1)
- EGR1 (early growth response 1)
- EIF4EBP1 (eukaryotic translation initiation factor 4E binding protein 1)
- ADM (adrenomedullin)
- RETREG2 (reticulophagy regulator family member 2)
- ESS2 (ess-2 spliceosome associated protein)
- ASPH (aspartate beta-hydroxylase)
- ABCC8 (ATP binding cassette subfamily C member 8)
- SGCB (sarcoglycan beta)
- CCR9 (C-C motif chemokine receptor 9)
- ATXN7L1 (ataxin 7 like 1)
- ABCC6 (ATP binding cassette subfamily C member 6)
- RFC2 (replication factor C subunit 2)
- BFAR (bifunctional apoptosis regulator)
- BTC (betacellulin)
- GADD45B (growth arrest and DNA damage inducible beta)
- TADA3 (transcriptional adaptor 3)
- GPER1 (G protein-coupled estrogen receptor 1)
- PIK3R4 (phosphoinositide-3-kinase regulatory subunit 4)
- CEP85 (centrosomal protein 85)
- CCL5 (C-C motif chemokine ligand 5)
